Organism: Homo sapiens
Source: Enrichr library RNAseq Automatic GEO Signatures Human
Set type: genes differentially expressed between conditions of a GEO RNA-seq study

Up-regulated or higher (250):
ABCA5, ABCD3, ABL2, ADAM9, ADIPOR2, ADM2, AFAP1, AFF4, AJUBA, AKIRIN1, ALDH1A3, ALG5, AMIGO2, AMOTL2, ANKMY2, ANKRD52, ANXA3, AP3S1, APRT, ARCN1, ARHGAP20, ARID5B, ARL2BP, ARRDC4, ASNS,
ATF3, ATF5, ATG12, ATP13A3, ATP2B1, ATP5MK, ATP6V1E1, BANP, BASP1, BCL2L1, BDNF, BIRC3, BTBD3, BTF3L4, BTF3L4P2, BTG3, C5orf15, CAPRIN1, CASP4, CAV2, CCN1, CCT4, CD24, CD46, CDKN1A,
CEBPG, CFB, CHAC1, CLDN1, CLIP1, COL12A1, COL6A1, CPA4, CRIM1, CSF1, CXCL1, CXCL8, CYLD, CYP1A1, CYP51A1, DAPK3, DDI2, DDIT3, DENND3, DHRS2, DIO2, DKK1, DLG5, DNAH3, DUSP4,
ECPAS, EIF1, ELOVL6, ENAH, ERO1A, ERO1B, ETV5, F3, FCMR, FHL2, FKBP3, FKBP4, FLNB, FSTL3, GADD45A, GADD45B, GANAB, GARS1, H4C14, HERC4, HSPA4, HSPB8, HSPD1, IER3IP1, IFNGR1,
IFRD1, IL18, IL1A, IL20, IL32, IL6, IL7R, INPPL1, IRF1, IRGM, IRS1, ITGB8, JUN, KLF10, KLF6, KRT17, KRT80, KYNU, LAMB3, LARP4, LGALS1, LGALS3, LIF, LMO4, MAF1,
MALT1, MAP1B, MAP2, MARS1, MBNL1, MBTPS2, MCM6, MICB, MISP, MMP2, MORF4L1, MRPL33, MTSS2, MYH9, MYO5A, MZT1, NAA15, NECAP2, NFKB2, NFYB, NR1D1, NSRP1, NTN4, OLR1, OSBP2,
P3H2, PAIP1, PAPPA, PAWR, PDLIM5, PDP1, PDZK1IP1, PEX19, PHACTR2, PIP5K1A, PLA2G4C, PLEKHB2, PPP1R15A, PRELID3B, PTBP3, PTPRQ, PTX3, PVR, RAB32, RAB5A, RAB9A, RAP2C, RBM15B, RELB, RFPL4A,
RGMA, ROCK1P1, RPL26L1, RUNX2, SAA1, SALL4, SAMD4A, SAR1A, SDC1, SEMA3C, SEPTIN2, SERINC1, SERP1, SERTAD4, SESN2, SH3KBP1, SIPA1L1, SIPA1L2, SLC12A7, SLC25A25, SLC39A14, SLC3A2, SLC7A11, SLC7A5, SLC9A8,
SLX1B, SOD2, STC2, STIP1, SUPT20H, SVEP1, TAF1D, TBC1D3L, TBL1XR1, TCN2, TEAD1, TFRC, TGFBR2, THBS1, THSD4, TIPARP, TK2, TMTC3, TMX3, TNC, TNFAIP3, TNFRSF12A, TP53I11, TPM4, TRAM1,
TRIB3, TRIM16, TRIM36, TRIML2, TSHZ2, TUFT1, TXNDC11, TXNIP, UBE2B, UBE2D2, UBE2E1, USP16, USP33, WDR1, WNT5A, WNT7B, WWC2, YARS1, YRDC, ZBTB38, ZBTB4, ZFX, ZMYM2, ZNF217, ZNF598

Down-regulated or lower (250):
PPP3CA, PGRMC1, CTSB, SCD, MINDY2, INPP5F, BZW1P2, CRTAP, TLE3, SLCO4A1, BCAT2, ABCG1, NQO1, NCS1, MYPOP, SMARCA2, RP11-544M22.13, ANP32E, ID1, H3-3A, JUNB, FADS2, MAPK8IP2, KRT8, COPG1,
ZMPSTE24, BRMS1L, H3C10, HMGB2, NECAP1, ATP6V0E1, GPD1L, EIF3A, IREB2, KIF20A, RSBN1, SPRING1, PITPNM1, H4C9, UHMK1, APAF1, ARHGAP11A, DIPK2A, KBTBD6, AXIN1, PRKCSH, EPN2, TFAM, SMC1A, TAF7L,
KCNK2, APP, PDCD11, PNPLA6, RRAS2, GLB1, EEF1A1, NUCLEOLIN, CTSF, CD164, FTL, KLF9, NOP53, NOTCH1, GRN, TWNK, ASF1B, TRIM44, ZDHHC20, VASP, RXRA, SURF6, OAF, DUSP1, BNIP3L,
GAPDH, SFRP1, CDK2, RARRES1, HR, HEXIM1, CTSD, SPART, P4HB, NEK7, SPPL3, SEC22C, SAMD1, ALDH2, CD14, MAP2K1, LRP11, LBR, LIX1L, THEM6, SACS, CNN3, RPLP0, AK4, HTRA1,
TGFB2, GPX7, ARF3, FHOD1, CREB3L2, FBLN1, H3-3B, NOP9, HP, KIAA0040, CMTM4, CCNG2, CLNS1A, EIF4B, SERPINH1, ARL4D, RPLP2, PTMA, B4GALT1, RPLP1, SSR1, CYB561, SFXN1, EIF4EBP2, NIPAL3,
NPTXR, PTPRU, TLCD3A, UBTF, RPL31, LPCAT3, FOXK2, IGFBP6, NAP1L1, ANGPTL4, HIP1, FNDC3A, TYK2, BBS2, PKM, ELK3, FKBP15, ATP1A1, TMEM192, GPI, SUMO3, SAMHD1, DOLPP1, TLE2, RNF6,
ETS1, GNPNAT1, UTP14C, DDIT4, BCL9L, KIF4A, KRT18, BTBD2, MT-CO1, PPP2R1B, ELK4, M6PR, TOR1A, CBX5, CUX1, IFITM1, H2AX, DDX23, SLC35G1, TSC22D3, STMN1, PFAS, NPC2, CTSZ, CDC50A,
DYNC2I2, CNDP2, ITM2C, MCM2, BRD3, ARRB1, CDC42, ANKH, MT2A, CTC-295J13.3, CTDSPL, FOXP4, ANP32B, MKI67, BCAM, NUCB1, DPY19L1, RNF212, MESD, RAB11FIP1, TGM2, IGFBP7, ESPL1, SAPCD2, PBK,
TGFB1, PPM1G, CPM, ANAPC15, FOXF1, CPVL, PEF1, POLR2A, CTDSP2, VGLL4, ITGA1, PELP1, OS9, CELSR2, LY6E, BCCIP, TP53, C3, MARCKSL1, ARRB2, TMPO, DCAF11, PPT1, MPZL2, JMJD8,
B3GNT2, SRPRA, RAB31, IGFBP4, TBC1D13, PTMS, IL27RA, TNFRSF1A, PLD3, TSC22D1, SHC1, SLC66A2, ZC3HAV1L, CYP1B1, OLFM1, PCSK1N, CDC42EP4, CRKL, PSAP, SEM1, ARL6IP1, MGAT1, XPR1, NFIX, ELOA

Gene list: Profile Siha Cnn3 Interference GSE134596 1
Study: GSE134596
